Silenced gene: HSPA5
Species: Homo sapiens
Database: CM4AI KOLF21J CRISPRi Gene Perturbation Atlas, Harmonizome

Up-regulated genes (232):
ABCA12, ABCC11, ABCC4, ABHD12B, ACADS, ACRBP, ACTG2, ADIPOR2, AFF3, ALAS2, ALX3, AMDHD1, AMER2, ANKDD1A, ANKLE1, ANKRD61, AP1G2, APOL4, ARSI, ASCC1, ATP13A2, ATP6V1C2, BAAT, BHMT, BLID,
BLNK, BLTP1, BMX, BNIPL, BRINP3, C2orf72, CALHM6, CCDC170, CCDC92, CCND2, CCNI2, CD27, CD8A, CDKN2A, CEP170B, CFAP141, CFAP77, CHADL, CHM, CHRNG, CLDN22, CLIC5, COL12A1, COL20A1, COMMD7,
COPS2, COX7B, CR2, CXCL13, CXCR6, CXorf58, CYP2C18, DCT, DERPC, DEUP1, DGAT2, DHRS4L2, DIRAS1, DLX3, DNAJC7, DPEP3, DRD4, ECEL1, EDF1, EFCAB13, EFCAB6, ENOSF1, EPAS1, ERCC2, ETFBKMT,
EXTL1, F2, F2R, FAM186A, FATE1, FBXO15, FGF23, FOXP2, GABRA1, GABRB2, GCNT1, GDPD3, GET4, GGN, GNRHR, GPNMB, GPR68, GRIN3B, GSTT4, GTF2A1, H2AC6, H4C14, H4C16, HAL, HBG2,
HIPK4, HSD17B3, HSP90B1, IFT70A, IGFL3, IL1RAPL2, IL23R, ILDR2, INCA1, IRAK3, IRX1, IRX4, ISLR, ITPKC, KCNA3, KCNH7, KCNK17, KIAA2012, KLK11, KLRB1, KRT18, LAMTOR3, LCK, LCN2, LGALS7B,
LINGO3, LOC124900192, LSMEM2, LTB4R2, LY6G6D, LYLDT1, MAB21L2, MFAP5, MIP, MOGAT1, MRC1, MROH6, MRPL36, MUC1, NCF1, NEU4, NOP56, NPC1L1, NPFFR2, NPIPA9, NRN1, NXPE1, OAS3, OR2A25, OVOL3,
PCDHB11, PCDHB12, PCDHGB6, PDIA3, PLEKHG7, POLA2, PON1, PRDM7, PROB1, PRRT1B, PRRX2, PRSS33, PRSS55, PTGER4, PUM3, R3HCC1L, RAB24, RAB37, RAB3D, RAD9B, RAMP3, RASL10A, REELD1, REEP1, REPIN1,
RFC5, RFT1, RHBDL1, RUFY4, RUNDC3A, SAPCD1, SEC14L3, SHBG, SIRPB1, SIX1, SLC14A2, SLC22A13, SLC24A5, SLC26A9, SLC2A7, SLC46A3, SLC8A3, SLCO1C1, SPOCK2, SPON2, SPTBN5, SSBP2, STAMBPL1, STRIT1, SULT6B1,
SYDE1, TCAP, TEX11, TIGIT, TLR7, TMEM151B, TMEM176B, TMEM184A, TMEM253, TRABD, TRAM1, TSNAXIP1, TTLL11, TUBB8, TXLNB, UPP2, UROC1, UTS2R, VCX3A, VMAC, VWA5B1, WDR87, WFDC11, WFDC13, YPEL5,
ZBTB42, ZGLP1, ZNF365, ZNF546, ZNF671, ZNF678, ZNF70
